Organism: Homo sapiens
Source: Harmonizome dataset DeepCoverMOA Drug Mechanisms of Action
Set type: drug perturbation
Association: gene-small molecule associations by differential expression of gene following small molecule perturbation
Measurement: protein expression by mass spectrometry

High expression (100):
LIFR, ZNF22, F10, SBSN, PPP1R15A, PIP, TTLL4, SPAG17, AZGP1, CTHRC1, SSPOP, RPS20, ZNF175, DES, THAP3, WDR20, RPL36AL, POF1B, RPL31, SERF2, TUBB3, MT2A, BMP8A, HMOX1, EID2,
DAAM1, PCMTD1, KMT2B, FGD4, SPATA2L, SELENBP1, SYTL3, SYN2, ABCA13, H2AZ1, KIAA1958, RPS26P11, ZNF608, PLAAT3, CPA4, HAPSTR1, RPS7, ZC3H12C, AEN, CHST3, ALG5, ZNF296, TNKS2, G2E3, TRIM23,
GRK5, USP53, ODC1, STAB1, BAG4, SCMH1, SNAI1, B4GALT1, MIIP, USP33, MARCHF7, B2M, PGAM4, DGKQ, CCPG1, KLHL15, TOP1MT, SAPCD2, VTA1, COBL, TIPE1, SLC25A28, EIF5A, NR1D2, RPL32,
CDCA7, CFAP410, IGF1R, EIF4A1, PRELID1, ZBED5, RPS24, ARL6IP6, NMU, CCT7, ZRANB1, BTBD1, IGFN1, ILF2, HBA1, ZNF428, LAMTOR4, MCL1, GNB2, SPATA2, ARHGEF4, MZT2B, ELK3, JRKL, LSM10

Low expression (99):
HDIP1, TEAD2, PPP1R12B, SRCIN1, PER2, RPP25, NDE1, HOXA10, NR4A2, DRC4, DGKD, RNF146, AZIN1, SIRT7, CA3, ONECUT3, MSL3B, DIPK1B, FGFBP1, TSNARE1, RPE, PDCD4, PLA2G6, HNRNPU, PAFAH1B2,
SHC4, KLF5, GSTM5, ZNRF1, CCM2, TANK, MR1, CINP, SFXN5, USH2A, DCHS1, RER1, SELENOW, VPS37A, AFF3, GDF15, PLD1, RBM41, TOMM5, CCDC32, CUL7, RFX7, INPP5E, RPL37, SLC9B2,
PBX3, TRANK1, CBR1, CAP2, CLK1, GATD1, CCDC170, DAP, COPS7B, MCEE, HMGN4, TP53, C7, ULBP1, ABHD6, DMAC2L, HPCAL4, FEZ2, SULT1A3, RIMOC1, PCBD1, HGH1, SEPTIN6, HYAL2, ERICH5,
DHRS2, SPTB, ACTMAP, NOL3, PDE9A, NR4A1, TTC39A, LRRC20, SF3B4, WASF3, PEX19, NEB, GEMIN7, ABHD18, PRMT6, RABEP2, TSC22D2, BPTF, CLK4, PUS3, PCLO, CAMK1, ADCK1, ADAM21

Gene set: DMB
Link: https://pubchem.ncbi.nlm.nih.gov/compound/16007289
